mecamylamine-hcl
Homo sapiens, Harmonizome dataset LINCS L1000 CMAP Chemical Perturbation Consensus Signatures

Set type: small molecule perturbation
Association: gene-small molecule associations by differential expression of gene following small molecule perturbation
Measurement: gene expression by L1000 assay

Increased expression (311):
TBP NME8 ZNF467 MTF2 NOS3 GSTZ1 ATP6V1B1 DCAF6 NDUFAF5 RPS4Y1 CEP57 IMPDH1 ACAA1 DLG2 ZNF350 RBM3 ZNF667 RDH5 CASP7 PLCB1 SEC62 DDN AGL CEACAM7 CFAP46
IL9 PIGN CYCS EPN2 RABGGTB CPM CDA CRK IFNAR1 OGG1 ADAM9 PRKACB EFHC1 ZNF23 E2F2 WBP4 PDCD4 NAP1L1 TCL1B KCNG1 AGTPBP1 KLF1 NDUFS2 KCNJ4 DIPK1A
IL27RA NFE2 ZP2 RETREG1 LEMD3 SLITRK2 ZNF432 VAMP4 JPH3 ACVR1B PRPF38B TMEM80 PTDSS1 UBQLN2 EPHA5 GGCT AMPD2 TM2D3 RBFOX1 RAP1B RAP2C DMXL1 CASK GP2 ERC1
PDZD2 RBMX2 FKBP1A LINC01963 EGR1 SNAP25 APMAP CYB561 NME6 UQCRB PDIA5 ATG101 TARBP1 CRYM BTBD3 SST MRE11 VAX2 KCTD12 ZNF7 ARHGEF3 KLK14 DUSP13B CYTIP SGPP1
DNAJC2 COX6A2 EML1 RRS1 FGF9 CALB1 ARPP21 GPR6 YEATS2 ZNF215 SUB1 TRMT13 REXO5 JPH2 RPH3AL CHGA TMSB10 CETP PFKFB4 ZNF135 ANO3 MYT1 DYNC2H1 MYT1L RPS28
MAN2B1 GALNT8 FOXG1 ZNF556 ANPEP PRSS21 MFAP5 ZNF345 SLC9A2 ARFGEF1 LIAS COL9A1 MPO STXBP6 TICAM1 SSR2 MEOX2 TAF4B BAALC CKAP4 EIF1AY NCDN OGFOD1 LAMA2 CCT2
CYFIP2 SUV39H1 TAF1D FAM131B TEK RHOA ZKSCAN7 DMXL2 LIMS3 IL1R2 SRCAP PLCL2 MTERF3 BSN MYOZ2 RAPGEF4 CACNG3 BPNT1 ZNF14 PLA2G15 ALOX15B EMX1 HIVEP2 GCG KLHL41
CMAHP ISG20L2 PTH YIF1B PCP4 HBE1 ZNF804A MCTP2 SLC33A1 ADGRG3 CLOCK ITM2C RIPK2 MTERF1 COPS5 RNF41 IFITM1 EIF4E2 RNF115 VAPB TRIM5 TSPAN13 TMEM260 TFEC RAP1GAP2
EBF2 DPY19L1P1 ADD3 CDK17 ZNF302 FBXO3 HDAC4 SMUG1 TMEM11 FAIM GABRA5 UBE2D2 MID1IP1 RIMBP2 LRRFIP1 MAP3K1 AKAP8 CRBN RCVRN AKTIP TAF2 NPTX1 ADGRL3 GAS7 HYAL1
PDHX AMPD1 WDR7 MYH4 FFAR2 CTSZ ATP6V0A4 PINK1 PLSCR3 TAGLN3 ZNF136 FKBP9 ULK2 ITPKA BZW1 GPR173 GCA PCSK1N FOXI1 CHMP3 EIF5B KDM5D CDH16 LSM1 LETMD1
CCNI PRTN3 BARX1 ZDHHC17 SLC22A4 YTHDC2 DNAJC12 SYP UFC1 NLRP1 SLC26A2 TESK1 GRB14 ATP5PB FAR2 EFNA2 POLR3C TOGARAM1 POLDIP2 LTB MMP10 DNAJC10 BMP5 SP110 ART3
CACNG2 SLC2A5 PPCS CD244 MAPRE3 TWF1 FBN2 JTB ANAPC15 HGF NAIP ELMO1 ARF4 SMCHD1 GRIN1 GFRA3 SLC28A2 CCS SP140 GOLPH3 TCIM SDC4 VPS13B SNU13 ATP4B
EDRF1 CPSF6 HCN4 CRHBP ADGRB3 ZNF668 SCAF11 ZNF266 MTRR C11orf21 NSD3

Decreased expression (326):
HSD17B11, RBKS, STAP2, UNC5C, SLC5A7, DFFB, NELFE, SLC45A2, CES1, LRCH1, CLCN7, SUMO4, MAPK13, YME1L1, EREG, PER3, PALB2, FMO2, FSHR, HLA-DOA, HK1, RNF43, PCYT2, BCL7B, PPL,
PCCA, MUTYH, CSNK1A1, CUL9, CDK18, CHMP6, CX3CR1, GTF2IRD1, IL21R, TULP4, RRH, SYNCRIP, PMEL, CCDC7, TDRD7, STIMATE, SLCO1A2, RGSL1, ATP12A, ALS2CL, LAPTM5, PIK3C2B, CDKN2A, SLC6A20, NR1I2,
ANKRD6, RALGAPB, EPHB2, RNASEL, ADAM5, HLA-DMA, BCL2A1, HOXA10, HGS, VSIG10, ZC3H13, NEAT1, CCDC85C, TGM5, CMTR1, RAPGEFL1, AGMAT, ALK, CD80, LAT2, TFEB, DLG5, CSK, KCNK12, NOX1,
NTS, SGCD, ACAT2, ZNF785, CTF1, RHEBP1, TRMT2B, HSD17B7, PIWIL1, ADAP1, CAMSAP1, HAS2, CHI3L2, RRAGD, NPLOC4, DNAAF5, GTF2I, DTNB, FBXO22, APH1B, TAF6, PPIP5K1, SLC23A2, GARRE1, CHRNA10,
WAC, IRAG2, CXCR6, CYLC2, MST1R, FUT2, MAPK14, ZNF318, EVPL, ULBP1, GPR157, EDAR, GGA3, COLEC10, NSUN5, SLC5A6, NPEPL1, MCCC2, MROH9, FRK, MFSD6, MMRN1, CDK11A, FN3KRP, PARP3,
BDNF, APOC2, PNPO, IL21, KIFC1, NRSN2, CHRNB2, NCAPG2, HERC5, EPHX3, CCNB1, NFX1, IDE, APOA2, ATP10B, FAF1, STK11, HSPA14, MNX1, SCUBE2, HTN3, MAF, P2RX7, STX17, PFKL,
PEX10, SPRING1, OASL, VPS11, MBD5, SH3BP2, FERMT1, MSRB2, SPSB1, PIM1, EPN3, PLA1A, TG, HEXA, GTPBP4, SZRD1, PRKAR2A, VAMP3, BRAF, AKR1C1, RASA3, PLA2G4C, SLC16A6, HR, RALA,
ZNF117, ASCC1, AGPAT3, SLAMF1, ZNF750, DBP, KPNA3, TNFSF4, CACNB2, ARHGAP32, IKZF4, CARHSP1, IRX5, STAG3, FAM184A, MTMR10, MYH7B, TBX4, PARD6A, MYCN, TAS2R4, SMIM14, PRELP, SH2D1A, TPT1,
HS3ST1, RNPEP, VPS26A, ARSL, UGGT1, LGALS9, SURF1, SERPINB3, SAP30BP, GP1BA, CLCN1, SLCO4A1, HDHD3, CROT, TSPAN14, JPT2, TBCC, ABHD6, TAOK1, RBM19, COLGALT2, SLC34A1, PRKCH, SOX2, KDM3B,
TYW1, TNFSF11, AMOT, TBL3, RPA3, LSAMP, SH3GLB2, EPB41L5, RNF208, TPP2, TMEM63A, RCOR3, FGF21, FAM50B, NAA35, TUBA8, CYTH3, SUPT16H, APBB2, CYBRD1, RAB38, FMO4, MR1, SDAD1, TJP3,
CDH2, PMS2P5, ADH7, FBXW4, NR3C1, PARD3, DTX2, MOBP, LIN28A, RGS6, MLANA, CSNK1D, QRICH1, FOS, ADRA1D, RNF128, RIPK4, XPO4, ANKHD1, PLXNA1, COL10A1, SYTL2, SERPINB4, B3GALT4, NMBR,
TOP3B, FRS3, NFKBIE, BHLHE41, E4F1, PCDHGA10, STAT5B, UBE2D4, FBXO42, THAP11, TYR, FUZ, C1orf159, DNAJC3, TRIM32, ABCA2, DYRK1A, LRRC17, HOOK2, POLG, IFIT2, COL6A3, PHF11, CYFIP1, TCTN1,
RMDN3, CRTAC1, MNMIP1, IER5, TLE6, FABP6, EBI3, SLC19A1, XRCC3, SULT1E1, YAP1, SEPHS1, POR, NUP188, AVPR1B, SFT2D2, ANKRD26, DNAJC11, DCT, GRK3, CCL25, DECR2, NMB, OXTR, CYP26A1,
PIGR
